Organism: Homo sapiens
Source: Enrichr library LINCS L1000 Chem Pert
Set type: genes differentially expressed after treatment with a drug or compound
Resource: https://clue.io/

Up-regulated or higher (104):
- ACTB (actin beta)
- ACTG1 (actin gamma 1)
- ADARB1 (adenosine deaminase RNA specific B1)
- ADCYAP1 (adenylate cyclase activating polypeptide 1)
- ADD1 (adducin 1)
- ADD3 (adducin 3)
- ADH5 (alcohol dehydrogenase 5 (class III), chi polypeptide)
- ADRA2A (adrenoceptor alpha 2A)
- AGO2 (argonaute RISC catalytic component 2)
- ALDH18A1 (aldehyde dehydrogenase 18 family member A1)
- ANP32A (acidic nuclear phosphoprotein 32 family member A)
- AOX1 (aldehyde oxidase 1)
- AP2S1 (adaptor related protein complex 2 subunit sigma 1)
- APEH (acylaminoacyl-peptide hydrolase)
- APOE (apolipoprotein E)
- AQP1 (aquaporin 1 (Colton blood group))
- ARHGEF3 (Rho guanine nucleotide exchange factor 3)
- ARID5B (AT-rich interaction domain 5B)
- ARIH2 (ariadne RBR E3 ubiquitin protein ligase 2)
- ASRGL1 (asparaginase and isoaspartyl peptidase 1)
- ATF1 (activating transcription factor 1)
- ATP1A1 (ATPase Na+/K+ transporting subunit alpha 1)
- ATP2B1 (ATPase plasma membrane Ca2+ transporting 1)
- ATP2C1 (ATPase secretory pathway Ca2+ transporting 1)
- ATXN10 (ataxin 10)
- B4GALT4 (beta-1,4-galactosyltransferase 4)
- BCKDK (branched chain keto acid dehydrogenase kinase)
- BCL10 (BCL10 immune signaling adaptor)
- BICD2 (BICD cargo adaptor 2)
- C2CD5 (C2 calcium dependent domain containing 5)
- C5 (complement C5)
- CA14 (carbonic anhydrase 14)
- CA4 (carbonic anhydrase 4)
- CACNA1D (calcium voltage-gated channel subunit alpha1 D)
- CALU (calumenin)
- CALY (calcyon neuron specific vesicular protein)
- CAPN10 (calpain 10)
- CAV2 (caveolin 2)
- CCDC106 (coiled-coil domain containing 106)
- CCL25 (C-C motif chemokine ligand 25)
- CCND1 (cyclin D1)
- CCR9 (C-C motif chemokine receptor 9)
- CDC25B (cell division cycle 25B)
- CDH3 (cadherin 3)
- CDHR1 (cadherin related family member 1)
- CEP76 (centrosomal protein 76)
- CERS4 (ceramide synthase 4)
- CFH (complement factor H)
- CLDN7 (claudin 7)
- CLEC4A (C-type lectin domain family 4 member A)
- CLN8 (CLN8 transmembrane ER and ERGIC protein)
- COL1A1 (collagen type I alpha 1 chain)
- DDX28 (DEAD-box helicase 28)
- DHRS7 (dehydrogenase/reductase 7)
- DLEC1 (DLEC1 cilia and flagella associated protein)
- DNAI2 (dynein axonemal intermediate chain 2)
- DPM2 (dolichyl-phosphate mannosyltransferase subunit 2, regulatory)
- DPP3 (dipeptidyl peptidase 3)
- EHD1 (EH domain containing 1)
- EIF1AX (eukaryotic translation initiation factor 1A X-linked)
- EIF4E (eukaryotic translation initiation factor 4E)
- EMC7 (ER membrane protein complex subunit 7)
- EPB41L3 (erythrocyte membrane protein band 4.1 like 3)
- EPOR (erythropoietin receptor)
- ERLIN1 (ER lipid raft associated 1)
- ESR1 (estrogen receptor 1)
- FOXC2 (forkhead box C2)
- FOXRED2 (FAD dependent oxidoreductase domain containing 2)
- FUBP1 (far upstream element binding protein 1)
- FZD3 (frizzled class receptor 3)
- GTF2H2B (general transcription factor IIH subunit 2B (pseudogene))
- HAUS5 (HAUS augmin like complex subunit 5)
- HIGD1B (HIG1 hypoxia inducible domain family member 1B)
- HIGD2A (HIG1 hypoxia inducible domain family member 2A)
- HNRNPH3 (heterogeneous nuclear ribonucleoprotein H3)
- HSD17B11 (hydroxysteroid 17-beta dehydrogenase 11)
- IL4R (interleukin 4 receptor)
- ILK (integrin linked kinase)
- JPT2 (Jupiter microtubule associated homolog 2)
- KIF5C (kinesin family member 5C)
- KLK8 (kallikrein related peptidase 8)
- LOXL3 (lysyl oxidase like 3)
- MVB12B (multivesicular body subunit 12B)
- NOS3 (nitric oxide synthase 3)
- NOSIP (nitric oxide synthase interacting protein)
- OR2B2 (olfactory receptor family 2 subfamily B member 2)
- PAX4 (paired box 4)
- PHKB (phosphorylase kinase regulatory subunit beta)
- PLCE1 (phospholipase C epsilon 1)
- PLK1 (polo like kinase 1)
- PSIP1 (PC4 and SRSF1 interacting protein 1)
- PTK2B (protein tyrosine kinase 2 beta)
- RAP1GAP (RAP1 GTPase activating protein)
- SLC27A3 (solute carrier family 27 member 3)
- SORBS3 (sorbin and SH3 domain containing 3)
- SYK (spleen associated tyrosine kinase)
- SYTL2 (synaptotagmin like 2)
- TANC2 (tetratricopeptide repeat, ankyrin repeat and coiled-coil containing 2)
- TPI1 (triosephosphate isomerase 1)
- TRAPPC3 (trafficking protein particle complex subunit 3)
- UBE2C (ubiquitin conjugating enzyme E2 C)
- VAV3 (vav guanine nucleotide exchange factor 3)
- VWA7 (von Willebrand factor A domain containing 7)
- ZNF768 (zinc finger protein 768)

Down-regulated or lower (49):
- ADAMTS2 (ADAM metallopeptidase with thrombospondin type 1 motif 2)
- AGGF1 (angiogenic factor with G-patch and FHA domains 1)
- AKR1C1 (aldo-keto reductase family 1 member C1)
- ATP6V1F (ATPase H+ transporting V1 subunit F)
- BSPRY (B-box and SPRY domain containing)
- C3 (complement C3)
- C6orf62 (chromosome 6 open reading frame 62)
- CAPRIN2 (caprin family member 2)
- CCHCR1 (coiled-coil alpha-helical rod protein 1)
- CDK10 (cyclin dependent kinase 10)
- CENPC (centromere protein C)
- CHST3 (carbohydrate sulfotransferase 3)
- COBLL1 (cordon-bleu WH2 repeat protein like 1)
- COL6A1 (collagen type VI alpha 1 chain)
- COPB2 (coat protein complex I subunit beta 2)
- COPZ2 (coat protein complex I subunit zeta 2)
- CR2 (complement C3d receptor 2)
- CRYZL1 (crystallin zeta like 1)
- CYP2E1 (cytochrome P450 family 2 subfamily E member 1)
- DCLK2 (doublecortin like kinase 2)
- DDX27 (DEAD-box helicase 27)
- DHRS9 (dehydrogenase/reductase 9)
- DPP6 (dipeptidyl peptidase like 6)
- DSG2 (desmoglein 2)
- EED (embryonic ectoderm development)
- EML3 (EMAP like 3)
- EP300 (EP300 lysine acetyltransferase)
- ERP44 (endoplasmic reticulum protein 44)
- EXO5 (exonuclease 5)
- FOXG1 (forkhead box G1)
- FPGT (fucose-1-phosphate guanylyltransferase)
- FRZB (frizzled related protein)
- GALNT10 (polypeptide N-acetylgalactosaminyltransferase 10)
- H2AC11 (H2A clustered histone 11)
- HOXA10 (homeobox A10)
- LINC01565 (long independently transcribed non-coding RNA 1565)
- MAP2K7 (mitogen-activated protein kinase kinase 7)
- MAPKAPK2 (MAPK activated protein kinase 2)
- NAXD (NAD(P)HX dehydratase)
- NUS1P3 (NUS1 pseudogene 3)
- OXCT1 (3-oxoacid CoA-transferase 1)
- PLCB3 (phospholipase C beta 3)
- RECK (reversion inducing cysteine rich protein with kazal motifs)
- RFC2 (replication factor C subunit 2)
- RXYLT1 (ribitol xylosyltransferase 1)
- SPEN (spen family transcriptional repressor)
- TMEM109 (transmembrane protein 109)
- TNIP1 (TNFAIP3 interacting protein 1)
- ZMYND11 (zinc finger MYND-type containing 11)

Gene set: CPC006 PC3 6H-phorbol-12-myristate-13-acetate (pma)-10.0
